Organism: Homo sapiens
Source: Enrichr library LINCS L1000 Chem Pert
Set type: genes differentially expressed after treatment with a drug or compound
Resource: https://clue.io/

Up-regulated or higher (36):
- TFPI2 (tissue factor pathway inhibitor 2)
- TF (transferrin)
- SERPINA3 (serpin family A member 3)
- DNAJC12 (DnaJ heat shock protein family (Hsp40) member C12)
- GSN (gelsolin)
- FOXO4 (forkhead box O4)
- NPTX2 (neuronal pentraxin 2)
- MT1M (metallothionein 1M)
- MT1X (metallothionein 1X)
- MGLL (monoglyceride lipase)
- NOP53 (NOP53 ribosome biogenesis factor)
- NNMT (nicotinamide N-methyltransferase)
- EIF4B (eukaryotic translation initiation factor 4B)
- SELENOP (selenoprotein P)
- MT1HL1 (metallothionein 1H like 1)
- NR3C1 (nuclear receptor subfamily 3 group C member 1)
- JARID2 (jumonji and AT-rich interaction domain containing 2)
- SOD2 (superoxide dismutase 2)
- ANO1 (anoctamin 1)
- ATP9A (ATPase phospholipid transporting 9A)
- MT1H (metallothionein 1H)
- MT1F (metallothionein 1F)
- SNHG32 (small nucleolar RNA host gene 32)
- MT1E (metallothionein 1E)
- SERPINF1 (serpin family F member 1)
- CSAD (cysteine sulfinic acid decarboxylase)
- NDRG1 (N-myc downstream regulated 1)
- NPDC1 (neural proliferation, differentiation and control 1)
- SAT1 (spermidine/spermine N1-acetyltransferase 1)
- IL6ST (interleukin 6 cytokine family signal transducer)
- MARCKSL1 (MARCKS like 1)
- CTDSP2 (CTD small phosphatase 2)
- HDAC6 (histone deacetylase 6)
- CDKN1C (cyclin dependent kinase inhibitor 1C)
- MT1G (metallothionein 1G)
- TXNIP (thioredoxin interacting protein)

Down-regulated or lower (33):
BST2 CCNE2 CDC25A CDC6 CYCS DHCR24 DTL ENC1 FEN1 GALE GGCT GLIPR1 HAT1 IARS2 IDI1 IL13RA2 JAG1 LAPTM4B MCM6 MICAL2 MYBL2 PALLD PCP4 PHLDA2 PIK3R1
PLN POLR3K RRM2 RRS1 TFRC TLR4 TUBA4A UCHL3

Gene set: LJP005 MCF7 24H-GSK-1059615-10
